Organism: Mus musculus
Source: Enrichr library Gene Perturbations from GEO
Set type: genes differentially expressed after knockdown, knockout, mutation or overexpression of the named gene
Resource: http://www.ncbi.nlm.nih.gov/geo/

Up-regulated or higher (423):
Ndufs7 Eif3f Sgca Slc47a1 Prnp Col1a1 Nudt3 Rpl36a Rras2 Tprg1l Ackr3 Reep5 Ghitm Pdf Rbm38 Eef1g Col1a2 2310061I04Rik Alpk2 Nrep Tmed9 Myl4 Fstl1 Fuca2 Lmcd1
Srp54a Rasl11b Pfn1 Ppm1k Tmem14c Copb2 Mknk2 Ankrd23 Mrfap1 Rtl8a Ndufc2 Nfe2l1 Decr1 Gnpat Ndufb3 Nek9 Adprhl1 Rnaset2a Gstm5 Mlip Serpinh1 Spryd7 Rps5 Chpt1 Rack1
Mlf1 Clic5 Grpel1 Ogn Frmd6 Timm23 Pcyox1 Sparc Homer2 Emc2 Tmtc1 Ehd4 Vdac1 Asb2 Alpk3 Uqcrh Acta2 Col6a2 Fastk Nrap Gm12481 Npm1 Slain2 Gm12508 Adam9
Tecr Sdhd H3f5 Oaz1-ps Gm5805 Rps23 Lamtor3 Adss1 Plin3 Cish Inpp5a Fbln2 Klhl41 Myh6 Mrpl12 Rpl34 Phpt1 Dhrs7c Msrb3 Hspd1 Eif3c Snx3 Prpf8 Usp13 Plpp3
Myh7 Fhod3 Apoo H2az1 Hspb1 Cfl1 Snrnp27 Cox8a Acta1 Cdk2ap1 Lamb2 Khdrbs3 Rhoa Gabarap Fam98a LOC100044627 Naca 1110002E22Rik H2bc13 Ca14 Rpl27a Aplnr Txn2 Rac1 Fhl1
LOC100504120 Gm10269 Csnk2b Egln1 Ppif Glrx Rplp1 Ppp2r3a Erdr1x Hsp90ab1 Ssr3 Chmp1a Cfl2 Sh3bgr Pgam2 Rpl3 Tmem50b Rplp0 Msrb2 Immp1l Des Ccn2 Cap2 Psmb2 Popdc3
B4galt1 Emc6 Rbm20 Psmc3 Col6a1 Rhob Hspb6 Rplp2 Atp1b1 Mypn Oaz2 Sspn Rpl17-ps9 Vti1b Gpi1 Gpx1 Slc25a46 Myom2 Gm10335 Ltbp4 Mical3 Pabpc4 Lama2 Rtraf Mmp2
Ubxn2a Amfr Rpl22 Got1 Sra1 Ywhab Asb8 Prkaa2 Fat1 Dgat2 Slc20a2 Fitm1 Micall1 Hcfc1r1 Slc25a5 Esr1 Serf2 Sirt2 Grn Actg1 Fau Slc25a11 Ldb3 Hspb8 Xirp1
Vim BC005537 Ranbp1 Plet1os Gm10268 Psma2 Tmx1 Tmed2 Psmb7 Smyd1 Glrx5 Emc3 Phyh Mtus1 Me1 Rpl35a Atp1a2 Pdhx Immt Bgn Ctnnb1 Gyg1 Hsbp1 Ppm1b Slc35f5
Pdha1 Rabac1 Fam234a Mlf2 Mrps35 Mrps18a Itgb1bp2 Hopx Dusp1 Lmod2 Ndufa6 Ak3 Mgp Lum Pdk2 Lonp1 Prdx3 Cct2 Psmd6 Sdhaf4 Spop Gpc1 Dars1 Oat Dstn
Idh3a Spcs3 Capza2 Isca1 Perp C1qbp Gpam Myocd Ndufa5 Pigp Lyz2 Ubac1 Tuba1b Gpx3 Col4a1 Ap1m1 Casq2 Lamp2 Nppa Slc16a1 Tmed4 F13a1 Ppp2r1a LOC100048552 P4hb
Plbd1 Casq1 Kank2 Pcna Hectd1 Lims2 Ppa2 Acot13 Dlat Psmc5 Mmadhc Pmpcb Rps26 Nebl Psma4 Rrad Tpi1 2310022B05Rik Wfs1 Banf1 Irs1 Rpl4 Rhoq Ptcd2 Ilk
Rpl8 Rab7 Ndufs3 Efhd2 Rpl41 Myl1 Hacd1 Ctdnep1 Rpl3l Serinc1 Slc12a7 Lamtor1 Rpl13 Dynlrb1 Rps8 Get3 Ankrd1 Timm17a Vdac2 Prkar1a Hnrnpu Cox6a1 Rsph3b Eif4a2 Igfbp7
Psmb5 Slco3a1 Prdx6 Nppb Ctsd Smyd2 Gmpr Ipo5 Postn Ndufs1 H3f3a Higd2a Prepl Isca2 Aimp1 Col4a2 Ank Rpl18 Echs1 Bsg Malat1 Clip4 Mrpl42 Sap18b Lmod3
Nedd4 Cdc34 Mrpl4 Rpl7a Cluh Cd81 Klhl9 Rcan1 Sox18 Rpl17-ps10 Ywhae Ccdc80 Sar1b Rps3a1 Jak1 Myom1 Fmc1 Spcs1 Synpo2l Pdk4 Bccip Prxl2b Mgst3 Rpl23a Rpl6
Ppp1ca Cnbp Pdhb Mid1ip1 Mtch1 Tmem38a Polr2m Col3a1 Cst3 Atp5mj Ifngr2 Sumo2 Pygb LOC100503055 Lrrc2 Slc2a4 Tcp1 Nexn Fblim1 Poldip2 Ginm1 Kif1b Map7d1 Fh1 Hint1
Slmap Myo18a Fgf1 Itgb1 Got2 Rps18-ps6 Ubxn1 Psmd14 Myadm Rab18 Mrpl18 Mybpc2 Hhatl Fxyd1 Atp5mk Ppib Arf5 Gtf2i Fdx1 Pgm5 LOC100045866 Ugp2 Tnfrsf12a

Down-regulated or lower (177):
1200015M12Rik 1200016E24RIK 3000002C10Rik 3930401B19Rik 6720475J19Rik Acadm Acads Actc1 Alas2 Aldh6a1 Aldoa Atf5 Atp1a1 Atp2a2 Atp5f1a Atp5f1b Atp5f1d Atp5mc3 Atp5me Atp5mf Atp5pb Atp5pd Atp5pf B2m BC094435
Bckdha Bex1 Capns1 Cat Cd74 Chchd2 Ckm Ckmt2 Clic4 Coro6 Cox4i1 Cox5a Cox5b Cox6b1 Cox7a1 Cox7a2 Cox8b Crip2 Cyc1 Dbp Dcn Doc2g Dsp E430024C06RIK Ech1
Eef1a1 Eef1a2 Eef2 Ero1a Etfa Fabp3 Fabp4 Fhl2 Fth1 Gapdh Gatd3a Gja1 Glul Cycs Gm10293 Gm12191 Gm13363 Gm13430 GM19558 Gm3150 Gm4076 Gm5526 Gm8225 Gng11 Gsk3a
Gsn Gstm2 H2-D1 H2-Eb1 H2-K1 H2-L Hadh Hadha Hadhb Hbb-b1 Hbb-b2 Hk2 Hmgn2-ps1 Hrc Hspa8 Idh2 Idh3g Ifi211 Ivd Kpna2 Ldhb Lgals4 Lmo7 LOC100503721 LOC100505088
Lpl Ly6a Mb Mcfd2 Mdh2 Morf4l1-ps1 Mpc1 Mpc2 Mybpc3 Myh14 Myl2 Myl3 Myzap Ndufa1 Ndufa12 Ndufa13 Ndufa9 Ndufb11 Ndufb8 Ndufb9 Ndufs2 Ndufs5 Ndufs6 Ndufv1 Ndufv3
Neat1 Nme2 Nr1d2 Oaz1 Per1 Pln Ppip5k2 Ppp1cb Ptgds Rhobtb1 Romo1 Rpl13a Rpl14 Rpl21 Rpl31-ps12 Rpl31-ps17 Rpl38 Rps2 Rps27a Rps28 Rps29 Cd36 Sdhb Sdhc Selenop
Slc25a3 Slc25a34 Slc25a4 Snx17 Sorbs1 Sord Strip2 Tcap Tcl1b3 Tcp11l2 Tgtp1 Timp3 Tnnc1 Tnni3 Tnnt2 Tpm1 Tpt1 Ttll1 Ttn Tuba4a Ubc Uba52 Uqcrb Uqcrc1 Uqcrc2
Uqcrfs1 Zbtb16

Gene set: Map2k7 Selective cardiac induced overexpression of the a constitutively mouse GSE3530 sample 993
Study: GSE3530
